Gene list: GSE176305 0 V 1 ROTENONE HUMAN
Species: Homo sapiens
Database: Enrichr library RummaGEO DrugPerturbations 2025
Study: GSE176305
Set type: genes differentially expressed after treatment with a drug or compound
Resource: https://rummageo.com/

Up-regulated or higher (335):
ABL2, ACHE, ADAM23, ADAMTS16, ADM, ADRB2, AFAP1L1, AGAP2, AGO2, ALOXE3, AMOTL2, ANKRD1, ANKRD11, ANKRD13A, ANKRD24, ANKRD30B, ANKRD30BL, AOPEP, AOX1, APLN, ARC, ARHGAP22, ARHGAP26, ARHGAP31, ARHGAP6,
ARHGAP9, ARHGEF28, ARK2C, ATF3, ATP2A3, ATP6V1G2, AXL, BATF2, BEST1, BEX2, BICDL1, BMP6, BNC1, BRD2, BSN, BTG1, CA12, CABLES1, CACNG8, CALHM1, CALHM3, CAMK2N1, CCDC88C, CCDC9B, CCL17,
CCN2, CD177, CD22, CD68, CDCP1, CDPF1, CEBPB, CEP295NL, CFAP65, CHAC1, CHST1, CHST6, CLCN4, CLDN4, CLEC14A, CNTFR, CREB5, CREBBP, CTRC, CXCL2, CXCL3, DDIT3, DLC1, DLL4, DLX2,
DMKN, DNAJB2, DNAJC6, DNMBP, DPF1, DUSP5, DUSP7, DUSP8, EDN2, EFCAB8, EFNB2, EGR1, EGR2, EGR3, EGR4, EMILIN2, EPHA8, ERFL, ERN1, ESRP2, EZR, FAM167A, FBXW10B, FERMT1, FGF1,
FGFR1, FLRT1, FOS, FOSB, FOSL1, FOXD1, FOXL1, FOXO3B, FSCN1, FUT4, GAB2, GAB3, GABBR2, GADD45A, GADD45B, GATA6, GBX2, GDNF, GJB3, GJB4, GLDC, GLTP, GMNN, GNAO1, GSG1,
H1-0, H2BC11, H2BC12, H2BC15, H2BC17, H2BC21, H2BC4, H2BC5, H4C15, HAP1, HBEGF, HES7, HEYL, HKDC1, HLX, HMOX1, HOOK2, HPX, HRH3, HRK, IER3, IGF2, IGFBP1, IL10RA, IL20RB,
IL6R, INO80, IQCJ-SCHIP1, IRS2, ITGAM, ITIH2, IVL, JCAD, JUN, KCNC4, KCNK15, KCTD11, KDM6B, KLF10, KLF13, KLF4, KLF6, KLHL29, KLHL33, KRT81, KRTAP2-3, LATS2, LIF, LIPC, LOC102724428,
LPXN, LRRC15, LRRK1, LTBP3, MAFF, MAP3K14, MED12L, METTL27, MPIG6B, MYEOV, MYH16, MYO10, N4BP3, NAV2, NBPF20, NDRG1, NDRG4, NEURL3, NFKB2, NGFR, NKD1, NOCT, NOS1AP, NPAS1, NPC1L1,
NPIPB12, NPIPB3, NPIPB5, NPIPB6, NPTX1, NR1D1, NR4A1, NR5A1, NTRK1, NUAK2, NUTM1, OLFML2B, OSGIN1, OTUD7B, PDCD1, PDE2A, PDGFRB, PEA15, PEAR1, PER1, PER2, PFKFB3, PGAM4, PGF, PITPNM3,
PLA2G4C, PLAUR, PLB1, PLCXD2, PLEKHG4B, PNLDC1, POPDC2, POU5F1B, PPP1R15A, PPP2R5B, PPP3CA, PRKCE, PRKG2, PRR20G, PSG6, PTHLH, PXDC1, RAB3B, RASSF1, RBM15, RELB, RFFL, RFTN1, RGPD2, RIPK4,
RP9, RTL5, RUSC2, RYR1, SACK1G, SAMD4A, SCN5A, SEMA7A, SERPINE1, SESN2, SH2D5, SH3RF1, SHB, SHISA2, SIPA1L3, SLC1A3, SLC38A1, SLC41A1, SLC52A3, SMG5, SMG7, SNAI1, SOCS2, SOCS4, SP6,
SPATA12, SPECC1L, SPHK1, SRMS, ST3GAL1, STRIP2, STX1A, STX3, SUSD4, SYNPO, TAFA3, TAGLN, TECTA, TES, TFCP2L1, TGFA, TGFB3, TGM4, TLR9, TM4SF19, TMCO4, TMEM158, TMEM198, TMPPE, TNFAIP3,
TNFSF13, TP53BP2, TRAF1, TRAK1, TRIB1, TRIB3, TRIM39, TRIO, TSC22D2, TSC22D3, TSSK6, TYW1B, UBL4B, UBN1, UNC5B, UPP1, USP36, VDR, VEGFA, VGF, WHAMM, WIPF3, WNT11, WWC1, XIRP1,
ZBTB43, ZFHX3, ZNF165, ZNF213, ZNF274, ZNF275, ZNF460, ZNF503, ZNF697, ZSWIM6

Down-regulated or lower (192):
UPK3B VCL SLC6A12 GSN POLR1A FDFT1 DCAF7 RAB40B LIPG EXOC4 ELF3 TMTC4 PCCA NDNF DHCR7 SCNN1A FZD4 LYNX1 BSCL2 HSD3B7 SECTM1 ARL4C UBE4B IGFBP6 HEXIM1
CHDH RTL1 COX16 TUBB2A KIRREL1 DTX3L EFNA5 APLP2 TUBB2B ERGIC1 RIPK1 HGSNAT ALDH3A2 NQO2 SREBF2 BFSP1 ACLY FBXO2 COL5A2 GNE APP CXXC5 COL1A2 COX6C TIMP2
MXD4 DHRS3 ITGB4 ISYNA1 KLK8 GLYAT NUCB1 TSPYL4 CAMK1G EPHA4 AHCYL2 RARG SPINT2 MYOF C1QTNF6 B4GAT1 LPCAT3 CFAP126 ANKEF1 ALDH5A1 REEP6 BTN3A1 DHCR24 DBI FOLH1
TMEM242 DENND5B FOXA1 BEX3 NDUFB1 TMEM132A LMBR1 IL1R1 GPC1 SUOX TRIB2 PIK3R3 CCM2L CMBL GABRB3 ATP5F1E PNPLA6 PIR ALDH4A1 CD44 ETV6 FARP1 H3C13 PBOV1 HFE
RAB5B SCD5 SERPINH1 NR2F1 COL4A2 FAXDC2 KPNA2 ABAT PTMA KANK4 UNC93B1 PPP1R7 SCD SOAT2 SLC39A8 HSD17B7 UNG GAS1 FADS2 DCPS LDHD MPEG1 BRINP3 SERPINB6 AFAP1L2
ERMP1 NQO1 S1PR5 P2RY2 PLPPR3 GABARAP CORO1B SERPINF1 MTHFD1 CLDN11 TUBB COL3A1 SIAE PBXIP1 LIX1L RNF130 LAMB4 CDS2 H3-3B PTGES INSIG1 NASP SREBF1 RALB PLEKHG6
SLC25A1 MMAB MREG DHTKD1 RPL22 CRIP2 PTPN3 CASTOR1 MBTPS1 GNAI2 SPRY1 NCSTN RTN4RL1 PLBD1 PDIA4 PIGZ CGREF1 CYBA TKT BST2 IFITM1 PCYOX1L PARP9 MTARC1 RPS6KA4
STMN3 CP SNRPD3 ACACA ECH1 ARL3 ING4 PLCE1 SEMA6B IDH2 IL10RB TCF24 OSMR SLC2A6 CYB5B P2RY6 TLE5
